Set: AB-82-ES53_0.01uM
Species: Homo sapiens
Database: Harmonizome dataset NIBR DRUG-seq U2OS MoA Box Gene Expression Profiles
Description: Dose=0.01uM, Quercetin targeting SULT1A1 (Novartis, 5280343)
Link: https://pubchem.ncbi.nlm.nih.gov/compound/5280343
Set type: drug perturbation
Association: gene-drug perturbation associations by differential expression of gene following drug perturbation
Measurement: gene expression by RNA-seq

Increased expression (1):
HHATL

Decreased expression (2):
PPA1 RANGRF
